Organism: Mus musculus
Source: Enrichr library RNAseq Automatic GEO Signatures Mouse
Set type: genes differentially expressed between conditions of a GEO RNA-seq study

Up-regulated or higher (250):
1700024B05Rik, 3830403N18Rik, 4921504E06Rik, AC132444.1, AC168977.1, Actc1, Add2, Ahcyl, Akap17b, Akr1b1, Akr1c12, Aldh3a1, Aldh3b2, Amer1, Ammecr1, Apex2, Apod, Aqp8, Armcx1, Arxes2, Asz1, Atg4a, B4galt4, BC023829, BC051665,
Bend5, Bex1, Bex6, Bhlhb9, Bin3, Bmp4, Bmper, C1qtnf9, C77370, Calhm6, Casd1, Ccdc73, Cd200, Cd99l2, Cers3, Cetn2, Chic1, Ciart, Cibar1, Cited1, Cited2, Clcn5, Cobl, Cracdl, Cst7,
Cubn, Dapk2, Dcaf12l1, Dmd, Dmrtc1c1, Dmrtc1c2, Echdc3, Eea1, Efnb1, Egflam, Egln3, Ehhadh, Elapor2, Elf4, Emb, Enpp1, Entpd1, Entrep2, Eomes, Epdr1, Ephx2, Eps8, Errfi1, Etnppl, Fabp4,
Fam186a, Fbxw20, Ffar2, Fgd1, Flrt3, Fmr1, Fmr1nb, Foxo4, Fras1, Fthl17a, Garem1, Gjb4, Gk, Gm12033, Gm12623, Gm13384, Gm14414, Gm17027, Gm17709, Gm17828, Gm19680, Gm26920, Gm2897, Gm3371, Gm43720,
Gm44958, Gm5612, Gm6736, Gm7233, Gm8546, Gpc4, Gprasp2, Gstm2, Gstm6, Gstm7, Hdac8, Hdx, Hmgn5, Hsd17b6, Htatsf1, Htr5b, Il17b, Il2rg, Insr, Iqgap2, Iqsec2, Klf8, L3mbtl3, Lama1, Lifr,
Ly75, Magea14, Mageb16, Maged1, Mageh1, Mbnl3, Mcm3, Mecp2, Meis3, Morc1, Mospd1, Mpdz, Mpped2, Mpzl3, Msn, Mtmr1, Muc13, Mycn, Nbdy, Nceh1, Neurog1, Nnmt, Myc, Npr2, Nr0b1,
Nsdhl, Nucb2, Nxf7, Nxt2, Pabir2, Pdk3, Pfkfb1, Pgk1, Phka2, Pir, Pja1, Plac1, Plch2, Pls3, Pnck, Poglut2, Pou2af3, Prdm14, Prkx, Pwwp4a, Raet1d, Rbm44, Rdh18-ps, Ren1, Rhbdl1,
Rlim, Rnf128, Rps6ka6, Rsl1, Septin6, Serpinb6b, Sesn3, Sestd1, Setmar, Sh3bp5, Sirt5, Slc19a3, Slc3a1, Slc40a1, Slc6a14, Slc7a3, Slc9a6, Smc1a, Smpd2, Snx12, Socs1, Sohlh2, Sp110, Sp140l2, Spata6l,
Speer4d, Spink1, Spsb4, St6gal1, St6galnac4, Steap1, Tab3, Tanc2, Tbl1x, Tktl1, Tmem164, Tmem39b, Tmprss2, Tmsb15b1, Tmsb15b2, Tmsb15l, Tmsb4x, Tnfsf13b, Trap1a, Trmt2b, Trpv6, Tspan2, Tspan6, Tsx, Ttc8,
Ubqln2, Vgll1, Vmn2r1, Wdfy3, Wnk3, Wwox, Xkrx, Xlr3a, Xlr3b, Xlr3c, Xlr4a, Xlr4b, Xlr4c, Xlr5a, Xlr5b, Zdhhc15, Zfp185, Zfp275, Zfp280c, Zfp386, Zfp90, Zfp948, Zfy1, Zic3, Zxdb

Down-regulated or lower (250):
1500009L16Rik, 9030624G23Rik, Abca9, Ccr9, Acot12, Ada, Adar, Afg1l, Agpat5, Ahnak2, AI429214, Allc, Amy1, Anp32a, Anxa5, Anxa8, Hap1, Apoe, Apol8, App, Arap2, Art3, Atcay, Atg9b, Atxn1,
Azin2, B3gnt2, Best3, Bglap3, Btg2, C1qtnf4, Hpca, Ccdc92b, Ccl27al, Ccn2, Cd53, Cd81, Cdhr2, Cdkn1a, Cep126, Ces2e, Ces2f, Ces2g, Cfap57, Chrne, Cidea, Cldn9, Clic3, Cox6b2, Cpeb1,
Cpt1a, Cryba2, Ctbs, Ctxn1, Cxcl16, Cyp26b1, Cysrt1, D630023F18Rik, Dcxr, Ddit4l, Des, Dgka, Dgki, Dmbt1, Dnai1, Dock2, Dpy19l2, Dpysl5, Ell3, Elmod1, Nbl1, Epb41l4a, Ercc5, Etv1, Eva1b,
Flg, Fsip2, Fthl17f, Fut9, Fzd4, Galr2, Gamt, Gas7, Gask1b, Gchfr, Gm10033, Gm10132, Gm10778, Gm11604, Gm12036, Gm12250, Gm12614, Gm12624, Gm13237, Gm14438, Gm15267, Gm17546, Gm17771, Gm18558, Gm1980,
Gm20472, Gm20474, Gm20683, Gm21874, GM21958, Gm2606, Gm28557, Gm44503, Gm4535, Gm5552, Gm6069, Gm6680, Gm6871, Gm7027, Gm7117, Gm8181, Gm8731, Gm8806, Gm9285, Gm9785, Gna14, Gpr183, Gramd1b, H2ac8, H2bc4,
Hba-a1, Hdac1-ps, Hoxb7, Hoxd10, Hoxd11, Hr, Hsp25-ps1, Hspb1, Il15ra, Il2ra, Irf2bp2, Jade1, Kdelr3, Kif13b, Kif5a, Kiss1r, Klf3, Klhdc8b, Klra4, Klrb1f, Kyat1, Lcn9, Lnpep, Luzp2, Ly6a,
Lysmd3, Map3k6, Mbnl2, Mex3a, Mfap4, Misp3, Mmp25, Morn1, Mt4, Mxi1, Mybl1, Mymx, Myo15b, Neb, Nefh, Nkx2-3, Nkx2-9, Nme3, Nme4, Nodal, Npm3-ps1, Tec, P2rx7, Pacsin1, Pag1,
Patl2, Pde6b, Perp, Pianp, Pierce1, Plek2, Plod2, Ppp3r2, Pramel3c, Prickle4, Prkaa2, Proser3, Prph, Prune2, Ptpn3, Rasl10a, Rb1, Rbpj-ps3, Rdh7, Rhox5, Riiad1, RP23-198F6.2, Rpl21-ps3, Rpl23a-ps2, Rps8-ps2,
Rras, S100a1, S100a6, S100a7a, Sall1, Sdsl, Sfmbt2, Sh2d4a, Shroom1, Slc12a3, Slc16a11, Slc26a9, Slc27a3, Slc5a10, Slc66a3, Slc6a12, Slfn4, Sncg, Sobp, Sox15, Spmap1, Stxbp5l, Taf9-ps, Tasp1, Tcf7,
Tenm3, Polk, Tex13b, Tlcd3b, Tmem19, Tmem25, Tmtc3, Tnfrsf18, Tppp, Tppp3, Tpsg1, Trim47, Ttc9b, Tunar, Unc5b, Vamp2, Vcl, Vmn1r53, Wnt3, Zap70, Zbp1, Zfp248, Zfp454, Zfp467, Zfp967

Gene list: Genomic Imprinting Xist H3K27Me3 GSE103714 1
Study: GSE103714
